# STRBP

Organism: Homo sapiens
Source: Harmonizome dataset CM4AI KOLF21J CRISPRi Gene Perturbation Atlas
Set type: gene perturbation
Association: gene-gene perturbation associations by differential expression of gene A following perturbation of gene B
Measurement: gene expression by RNA-seq

spermatid perinuclear RNA binding protein.  (NCBI Entrez Gene Database, 55342)

Increased expression (212):
IHO1 OCSTAMP LGALS14 LPO RGL4 NLRP2 TMEM88 AIPL1 OTOF SPAG6 REELD1 DEFB134 H2BK1 SLC6A3 GOLGA8T KCNE4 FAM9C CCL5 SGPP2 C8orf48 GJB5 CCNB3 TM4SF20 NKAPL SLC5A7
OR8A1 BSND SPINK6 FGL1 UGT1A8 RAX FFAR4 KCNJ9 APOA2 SLC10A5 PNLDC1 UBE2NL ZAP70 SLC39A2 BMP5 TSGA13 TAS2R19 MMP20 SOWAHB CD22 SFTPB GADL1 CEP295NL SMCO1 SPATA31H1
TMEM40 TBX10 TUBA4B DYNAP LTA LTB IL16 GDF6 ADRB1 TMPRSS7 SLC1A7 C8orf90 LOC124903372 ASDURF SELE AVPR1A TYROBP KRT80 SLC2A5 ATP2B3 S100B PIWIL3 CAPN14 ATP13A5 WEE2
SBK3 OR5P3 CCDC116 FAM187B CST11 PCDHA2 PCDHA7 MAGEB1 KLRF1 MYH13 AWAT2 SCRT2 CXCL11 VSX2 CHRD SPMIP7 SOX1 MAB21L2 ITGAL KLK3 AKR1B10 HLA-DQA1 SLC32A1 B4GALNT1 CTF1
PCDHGB4 F5 PLEKHS1 IP6K3 GPR61 ZMYND12 PGR CST7 SLC17A2 APOC2 DRD2 MEFV GOLGA6B ISLR FCER1A ANKS4B KLK12 TBC1D10C CFB MKRN3 ANKRD66 ART4 FBXO47 FOSB FZD1
FGF10 NKX6-2 TGM7 CEACAM21 MOS NLRP3 PASD1 ROS1 NPC1L1 KCNA5 CNR2 PITX2 WNT2 ABRA PTPN7 FCAR C5AR2 PRSS38 PSORS1C1 LMX1B RNF224 MYF6 MLC1 LGALS12 MAGEA12
MYH7B ATP1A4 SLA2 AFG3L2 CCDC200 SLC35H1 METTL21A TPTE HAS1 IFIH1 GGT7 ANKRD11 NOTCH3 DNAAF4 RWDD2A ZNG1B WDR89 EPB41L3 SPATA16 UNC5CL ZCWPW1 BRIX1 OVOL2 PLPPR4 UFSP2
LRPAP1 CTSK NOLC1 LAMTOR5 PIK3R6 CHST5 AXIN2 SAYSD1 PAIP1 ZMYND11 ANKRD13A KDM7A PCDH7 RBM15B SCOC RTCA P4HB AVP PLXND1 DMXL2 GRB10 PI4K2B ZBTB18 ZNF251 GUCA1B
TRDMT1 ACSF2 FBXL7 CD24 HNRNPU PIGN DEF6 POU3F1 C1QTNF6 ACTC1 NAGPA TOMM20

Decreased expression (94):
SP140L, CASS4, IL32, MEIOB, C19orf38, MEP1B, ELAVL3, PCDH20, DUSP9, CYP3A4, CARD6, OR2H2, AGBL4, CCDC9B, CDCP2, YIPF7, ARMCX5-GPRASP2, OXCT2, LCN15, SSTR5, FOXA2, NPFF, PLCXD3, NGB, PCDHGB5,
TPPP2, FAM177B, MAP3K19, NPFFR1, SIAH3, DQX1, AMIGO1, FSHR, MXRA5, NIM1K, CA4, SCML1, CPM, CHD9NB, MTF2, STEAP2, STRBP, ANKRD26, ASL, ADAP2, FHIT, FBXL16, CD1D, ZNF547, TAB2,
ZNF675, NPIPB2, TSR1, PDGFB, COMTD1, KIN, MCM5, DAP, FAM234A, SOS1, GNA14, KCNH5, RAP1GAP2, H4C1, RRN3, FAM120C, ESYT2, CFAP43, SPAG5, GANAB, GLIPR1L1, PEX13, KISS1R, ACTG1, SLC67A2,
RPAP1, RNASEL, HPD, DNAAF19, KCNAB3, N4BP2L2, PROB1, PLK1, PCDHGA8, SLC34A2, PCP4, ZNF792, TMEM14A, CD9, PDZD2, PLEKHG4, SETDB1, ZFP69, TMOD2
